Organism: Homo sapiens
Source: Harmonizome dataset CMAP Signatures of Differentially Expressed Genes for Small Molecules
Set type: small molecule perturbation
Association: gene-small molecule associations by differential expression of gene following small molecule perturbation
Measurement: gene expression by microarray

Increased expression (98):
- ABCC3 (ATP binding cassette subfamily C member 3)
- ABCF2 (ATP binding cassette subfamily F member 2)
- AKR1B10 (aldo-keto reductase family 1 member B10)
- AKR1C1 (aldo-keto reductase family 1 member C1)
- AKR1C2 (aldo-keto reductase family 1 member C2)
- AKR1C3 (aldo-keto reductase family 1 member C3)
- ALDH3A1 (aldehyde dehydrogenase 3 family member A1)
- AMIGO2 (adhesion molecule with Ig like domain 2)
- ANGPTL4 (angiopoietin like 4)
- ANKRD40 (ankyrin repeat domain 40)
- APC (APC regulator of Wnt signaling pathway)
- ARVCF (ARVCF delta catenin family member)
- ATP5MC2 (ATP synthase membrane subunit c locus 2)
- BLMH (bleomycin hydrolase)
- BMP7 (bone morphogenetic protein 7)
- BMPR2 (bone morphogenetic protein receptor type 2)
- BTN2A1 (butyrophilin subfamily 2 member A1)
- CBFA2T2 (CBFA2/RUNX1 partner transcriptional co-repressor 2)
- CHRM4 (cholinergic receptor muscarinic 4)
- CNOT4 (CCR4-NOT transcription complex subunit 4)
- DGCR8 (DGCR8 microprocessor complex subunit)
- DNAJB4 (DnaJ heat shock protein family (Hsp40) member B4)
- E2F6 (E2F transcription factor 6)
- FA2H (fatty acid 2-hydroxylase)
- FABP4 (fatty acid binding protein 4)
- FARP1 (FERM, ARH/RhoGEF and pleckstrin domain protein 1)
- FTCD (formimidoyltransferase cyclodeaminase)
- GAS7 (growth arrest specific 7)
- GCLM (glutamate-cysteine ligase modifier subunit)
- GDF11 (growth differentiation factor 11)
- GPC1 (glypican 1)
- GPLD1 (glycosylphosphatidylinositol specific phospholipase D1)
- GRIP2 (glutamate receptor interacting protein 2)
- GSK3A (glycogen synthase kinase 3 alpha)
- HFE (homeostatic iron regulator)
- HMOX1 (heme oxygenase 1)
- HSPA1A (heat shock protein family A (Hsp70) member 1A)
- HSPH1 (heat shock protein family H (Hsp110) member 1)
- HTR4 (5-hydroxytryptamine receptor 4)
- ICAM1 (intercellular adhesion molecule 1)
- IFFO1 (intermediate filament family orphan 1)
- IFT38 (intraflagellar transport 38)
- IGHMBP2 (immunoglobulin mu DNA binding protein 2)
- IRS2 (insulin receptor substrate 2)
- ITGB5 (integrin subunit beta 5)
- KCNC4 (potassium voltage-gated channel subfamily C member 4)
- KLF15 (KLF transcription factor 15)
- KRT6B (keratin 6B)
- LPIN1 (lipin 1)
- LRRC1 (leucine rich repeat containing 1)
- MACROH2A2 (macroH2A.2 histone)
- MAP3K20 (mitogen-activated protein kinase kinase kinase 20)
- MBOAT7 (membrane bound acylglycerophosphatidylinositol O-acyltransferase MBOAT7)
- MCM5 (minichromosome maintenance complex component 5)
- MGA (MAX dimerization protein MGA)
- MKRN2 (makorin ring finger protein 2)
- MOGAT2 (monoacylglycerol O-acyltransferase 2)
- MST1 (macrophage stimulating 1)
- NEURL1 (neuralized E3 ubiquitin protein ligase 1)
- NIPAL2 (NIPA like domain containing 2)
- NIPAL3 (NIPA like domain containing 3)
- NMT1 (N-myristoyltransferase 1)
- NUDT11 (nudix hydrolase 11)
- OAS1 (2'-5'-oligoadenylate synthetase 1)
- PAIP2B (poly(A) binding protein interacting protein 2B)
- PAX1 (paired box 1)
- PBX2 (PBX homeobox 2)
- PHC1 (polyhomeotic homolog 1)
- PLCB1 (phospholipase C beta 1)
- PLIN2 (perilipin 2)
- PRB1 (proline rich protein BstNI subfamily 1)
- PRKCD (protein kinase C delta)
- PRRC2B (proline rich coiled-coil 2B)
- PTGDS (prostaglandin D2 synthase)
- PTGER2 (prostaglandin E receptor 2)
- PTGS1 (prostaglandin-endoperoxide synthase 1)
- RARG (retinoic acid receptor gamma)
- RB1CC1 (RB1 inducible coiled-coil 1)
- RBL2 (RB transcriptional corepressor like 2)
- RREB1 (ras responsive element binding protein 1)
- SIDT2 (SID1 transmembrane family member 2)
- SIM2 (SIM bHLH transcription factor 2)
- SLC19A1 (solute carrier family 19 member 1)
- SLC30A5 (solute carrier family 30 member 5)
- SNPH (syntaphilin)
- SNTB1 (syntrophin beta 1)
- STXBP5L (syntaxin binding protein 5L)
- TCEA2 (transcription elongation factor A2)
- TET3 (tet methylcytosine dioxygenase 3)
- TFCP2 (transcription factor CP2)
- TNK1 (tyrosine kinase non receptor 1)
- TRIM16 (tripartite motif containing 16)
- VAC14 (VAC14 component of PIKFYVE complex)
- WDR46 (WD repeat domain 46)
- WTAP (WT1 associated protein)
- ZBTB35 (zinc finger and BTB domain containing 35)
- ZNF43 (zinc finger protein 43)
- ZNF507 (zinc finger protein 507)

Decreased expression (100):
KCNJ10 IGF2BP2 CD300C AP4M1 SULT1B1 SLC67A1 HPSE RIPPLY3 SYT2 ZBTB16 FZD8 POLD4 PLK2 RAD54L LMO3 ESM1 UCP1 FKBPL IKZF4 KIFAP3 HEMK2 MYL3 RASSF8 ERMP1 SDC3
ZFR2 H1-10 ARHGEF3 ADGRG6 SPDL1 DNAJC12 ZMAT5 PITPNM1 CATSPERZ RAB33B PPARG WNT7A GUSBP3 UCHL1 PC FGF13 PCSK7 CDC45 RNPEP PAQR6 NVL DYRK4 CDIPT AAAS C5
LYRM2 CKAP2 BSCL2 PDP1 LINC00339 TBPL1 COL5A2 PFAS AOPEP STN1 CSN2 CLDN14 NAGPA NPY1R BRME1 THBS2 KIF16B VASP ACBD4 TNS4 KRT15 LIN7B PLEKHA1 ZNF32 HINFP
SLC17A4 TMC7 CLDN11 LDHC HAS2 MYL1 C2CD5 KIR2DL5A ID2 PLAU PLPP3 IFIT1 ABI3BP ATF7IP2 PAGR1 CD8A HIVEP2 RGS2 KIF3A CCN2 STX5 BEST2 PTX3 CORO2A XAB2

Gene set: 15-delta prostaglandin J2-446
